Organism: Homo sapiens
Source: Harmonizome dataset NIBR DRUG-seq U2OS MoA Box Gene Expression Profiles
Set type: drug perturbation
Association: gene-drug perturbation associations by differential expression of gene following drug perturbation
Measurement: gene expression by RNA-seq

Increased expression (787):
HSPA1A, UBC, MMP1, SQSTM1, CRYAB, HSPA6, FTL, DNAJB1, UBB, PRR9, CLU, HSP90AB1, SPINK1, TIMP1, ZFAND2A, KRT34, PSMB7, HSPA1B, HSP90AA1, ATP6V0B, PSMB4, KRT6A, UPP1, RACK1, SOD1,
EIF1, BLVRB, RPLP1, NDRG1, UBA52, GABARAPL1, SFTPA2, SLC3A2, CD44, PFDN5, PSMB3, RPLP2, MAP1LC3B2, TMBIM6, MAFG, CXCL3, RPL19, PSMC4, IL1A, RPS9, PRDX5, ESM1, EEF1D, RNF181, SPRR2A,
HBA2, MMP3, UNKL, HSPA8, OCIAD2, ERGIC3, WIPI2, MMP10, HSPD1, MAFF, RPL37, ATP6V0E1, SPRR2D, PLEKHB2, SERPINH1, EIF3K, PSMC5, EMC3, HLA-A, SELENOK, FAM241B, RPS18, CXCL8, NXF1, GADD45A,
PSMB2, RPL32, PLAUR, PPY, CCL3, HSPB1, TXNRD1, OSER1, HLA-C, HMOX1, NOP53, AHSA1, ST13, TRIM54, SERP1, DCDC2C, DNAJA1, COX6B1, PSMD2, GRN, ATF4, PPP1R15A, RSL24D1, COX6A1, WBP2,
UFM1, DUSP12, DNAJA4, P4HA2, RPS5, SLC25A6, CHGA, ARRDC4, GSTO1, BAG3, RPL23, RPL15, TPT1, UFD1, FTH1, TRMT112, RPL8, DYNLL2, RPS19, RND3, RPL38, GHITM, RPL35A, DDIT3, TNFSF9,
UBE2A, MLLT11, GRB2, OSGIN1, SESN2, NRIP3, RPS4X, MRPS15, PSMD4, KISS1, RPL28, DDA1, EIF3L, CSF2, MAP1LC3B, TAX1BP1, MAX, FAU, RPL10A, BRD2, GSTP1, RPS2, SPANXB1, SAMD4B, RNF114,
DERL1, PISD, TUBA1C, PLOD1, DEF8, HLA-E, RPL18, CCL26, RPS3, PGF, CD40, CENPT, ACO2, METAP2, PTGS2, TRIB3, RPS10, KLF6, BCAP31, RPL27A, CASP4, YBX3, ABL2, JMJD6, SPATS2,
NAT8, RPL30, GAPDH, RPS11, NCOA3, EIF3G, HSPA5, PRDX1, JUN, BRF2, CPEB4, DYNC1I1, AP5Z1, HLA-B, TSPYL2, NUDT21, TUBA4A, SRGN, SRXN1, CTSB, GLRX, PSMA7, RPL12, PAX5, NME1-NME2,
GMNN, SLC38A1, LAMP1, DEDD2, HKDC1, RPL11, EEF1B2, CTSL, COPA, MED10, RPS15, GTF2F1, HSPH1, SLC2A3, CXXC1, RPL4, ATF3, NANS, SLAMF9, CYB5R1, PEA15, RAB5C, GPX3, ZNF622, ITGA2,
PROX1, PMAIP1, TAF13, DYNC1LI1, TM4SF1, PSMA5, NSFL1C, CYP4F3, KLHL21, ESRRB, ABAT, RPS6, RPL7A, LY96, B4GALNT1, STX5, IRGM, IER3, LRP10, RRP12, RALA, YKT6, CARD19, NDUFB9, POFUT2,
YRDC, RPL29, RPL3, SERINC3, PIM3, LRRFIP2, CCL2, MTA3, RPL35, ANKRD39, EIF2S3, ZCCHC17, UBAP1, MRPL21, ARL8A, SLCO5A1, LPXN, IL6R, SCPEP1, RPL36, RBM48, SSR4, PSMD11, TXN2, HSPB8,
DCP1A, ADRM1, EIF5A2, TNFRSF10B, CCN2, EWSR1, APLP2, PCYT1A, CD55, PDRG1, ZNF581, ADM, ABCB1, EGFL7, ANKRD42, PSMC2, DPF2, CHST11, PHLDA2, RPL9, RPS13, TMEM59, YWHAG, VCP, TMEM167B,
LGALS3, MED31, YPEL2, MACO1, SYNJ1, MRNIP, AAK1, HERPUD1, GPN1, CCND2, STOM, GOLGB1, AEN, RPL26, OS9, HBP1, HPCAL1, ABHD4, ACD, PFDN2, WDR74, UBALD2, FLYWCH1, RPP21, FOXF2,
GOSR2, LY6K, FDPS, NDUFB4, FOS, SLC1A6, GPRC5A, RPL13A, TMBIM1, CLTB, SDE2, HHATL, OSBP2, SUPV3L1, RPS16, NR4A1, SUPT6H, PPP1R18, SNX11, SUPT4H1, TRIB1, EIF3F, RAB3GAP1, SMAGP, RSL1D1,
UBXN1, RTN4, LRRFIP1, FLNC, MLF1, PI3, UBFD1, MYH14, NAA50, NCF2, EIF5, TMEM115, POLR2C, CD59, MYC, TUBB2A, LURAP1L, NPC1, NIPAL3, ANKLE2, PFDN6, SPNS3, TTC1, NOSIP, ARL9,
TM2D2, S100A13, CYLD, MED15, NBEAL1, RPS21, CD63, METAP1, STK17A, GSTM3, SPNS1, HGS, EIF3C, MKNK2, ZNF480, AKR1C3, DNAJB6, CCL20, PI4KB, EPHA2, FAM32A, PSMB5, RBM11, BRINP2, PQBP1,
IL11, RAB35, GPATCH3, ZNF114, RPSA, YPEL5, PPP6C, NDEL1, GNG12, PLEKHO2, RYBP, WASF2, FXYD5, RPS27, RAMP3, LETM2, CALCOCO1, ATG14, STX6, PPFIBP1, PELO, DUSP10, COX19, DCTN4, ZFAND5,
ZNF547, SGK1, ARID3B, PLIN2, AUP1, BCL2L2-PABPN1, NUCB1, PSMB1, TOX4, UBR4, ULK1, MRPL13, BCL11B, IGF2R, TIMP3, ZNF224, COX4I1, RPL27, SYN1, IGBP1, FOXO1, ETV5, SRRT, PTPRH, DYNLT3,
DUSP3, OSBP, CTSD, MICA, CALCOCO2, UBQLN1, IFT20, WDR48, NFKBIB, APP, ERCC1, WASHC2A, HMGCS1, TSC22D4, LTBR, RPL14, DLGAP4, INHBA, SMURF1, ULBP2, OLAH, RELA, HEXA, KRT33B, EIF3H,
LMAN2L, RHOB, NCSTN, BSDC1, CLEC1B, POMP, RPS7, SPHK1, PDLIM4, ALOXE3, MFAP5, PSMB6, FGF5, SAP18, S100A11, CEMIP, XAGE1A, SLC6A15, GLIPR1, TRIM26, TENT5C, KIAA1217, MBOAT7, BLOC1S2, ZMAT5,
LAMB3, ZNF222, AAR2, FOSB, RPS24, TMEM171, TCP1, SOD2, HUWE1, HBEGF, ZNF263, GDF15, RAB5IF, PLK3, SLC7A11, MSX1, RTN3, ARHGAP26, NUFIP2, SNRPD3, LGALS8, UBL5, RICTOR, MOSPD1, PDLIM5,
CSRNP1, PRCP, MEAK7, CREBRF, RNF25, PUM1, IP6K2, CHRFAM7A, TOM1, ADIPOR2, LSM11, PSMA3, AHCYL1, RAB7A, PLOD3, CRTC2, DST, RBPMS, RPS8, DMAC2, ANTXR2, NINJ2, RHOF, ANKRD11, SLC25A26,
ARF1, CT45A5, SAT2, BTN3A3, NAV3, RBP4, BCL6, NGF, POPDC2, FTCD, ATP1A4, FOSL1, RAET1L, PITHD1, ATP6V1B2, CCDC32, IP6K1, SELENOM, SEMA4A, PUF60, NBDY, SDF2, BRIP1, SERPINB8, GID4,
TTC9B, TSC22D3, ALDH2, MAFK, MAPRE2, WHRN, AP4B1, FAM174A, PHF1, TACC1, SPATA2, MSN, AURKAIP1, SPANXN3, CSNK2B, RBM19, CD36, TPD52L2, MRPL18, CLPB, MUC12, FCRLB, TNFAIP1, YWHAB, PPT2,
DNAJA2, TSPAN9, SPANXA1, UBE2O, TESK1, SPINDOC, MSX2, NEK1, CSGALNACT2, ZNF207, PTPRN, TWNK, OAZ2, HELZ, STAM, TXNL4B, TLCD5, YIPF3, RND1, ATP6V0D1, NDUFB8, PLAA, CTU1, EEF1A1, SAP30L,
TIMP2, SCG5, EIF1AD, NME2, BUD23, BNIP1, BAK1, SLC9A1, CREM, IST1, BTG1, FKBP4, TRAFD1, BAIAP2, ARHGEF2, ZFAND3, PCGF1, TOMM20, STX1A, BCAN, ZFYVE1, RGS3, NEDD4L, NUPR1, MAN2B1,
EIF3D, UROD, UBTD1, CELF1, STARD3, FOXC1, DDRGK1, SERTAD1, GABARAPL2, PSMA2, UBE2Z, C1orf52, JOSD1, POLR1D, CLINT1, TRPV2, INPP1, CNEP1R1, SYS1, TNPO1, PAG1, CIB2, NOP2, EAF1, SNAI1,
CAMKV, HYOU1, PSMD1, RPL36A-HNRNPH2, OSMR, SLC43A2, ZNF697, GGT7, E2F3, ITGA5, CDPF1, CEBPB, RPLP0, SMOX, CSNK2A2, YIPF6, AFF4, SLU7, TNFAIP3, DGKG, SECISBP2L, KLF5, GADD45B, GK, RBM42,
NFAT5, RELT, PLEKHM2, TPRG1L, UBE2M, RPS28, UBALD1, CERS2, PTTG1IP, TMEM255B, ZNF304, TMUB2, AEBP1, SLC6A6, RNF39, MED6, TIAM1, FAM91A1, SPSB3, SYPL1, AOC2, LYLDT1, GINM1, EXOSC4, PAIP2,
CRYM, CYSTM1, TNFRSF12A, YIPF5, SEC14L1, COPE, ATP2B4, HMGXB3, SAR1A, DVL3, EPAS1, TMEM217, ST3GAL1, POLR3C, GFPT2, QSOX1, ECM1, GPRC5C, KCNG1, KLF2, C1orf226, ADIPOR1, SLC26A11, RAB22A, MKRN1,
ISG15, PPP2CB, USP30, KLHL15, AIFM2, HPS1, ZFR, NUP58, DNAJB9, SNX29, SDCBP, SLC25A38, PSEN1, GNGT1, ZNF484, UBE2D2, BID, FBXO3, SYP, SYT15, RHBDD3, VCX2, IGFBP7, LARP1, QRFPR,
RNF6, IDH3G, SNX3, DNAJC7, FAM219A, CYP4F11, UQCC1, EXOSC1, INTS3, NDUFAB1, AP2B1, PPIB

Decreased expression (1599):
DHRS2, TPM1, KRT80, BIRC5, CLPTM1L, HDGF, DTYMK, STMN1, CAV1, UBE2C, PCLO, ID1, ID3, CCNB2, MELK, PIMREG, TMSB4X, EDN2, CDC20, PIF1, AURKB, TUBB, TOP2A, KIF2C, JPT1,
NDN, KIF20A, MAGED1, CENPM, AP1M2, CDKN3, PXMP2, SIVA1, CCDC85B, DUT, CDCA3, DDB2, RRM2, TSTD1, ZNF580, MCM3, HNRNPD, PDXK, CDCA4, DMAC1, NCAPD2, COL1A1, TEDC2, POLR2L, LAMTOR4,
ARHGEF39, ANP32A, SAC3D1, MAGEF1, MXD3, APOBEC3B, CTSC, WWC1, PPDPF, TACC3, BDH1, HJURP, LFNG, CDK1, S100A2, FEN1, ANP32B, ESPL1, TMEM45A, CISD3, ZBED11, SPAG5, PCLAF, PDLIM1, SF3B5,
MRPS34, LOXL4, THY1, ANTKMT, SDC1, NEK6, NDUFAF8, PMEPA1, MYEOV, HAPLN1, CAVIN1, AURKA, TCEA2, KREMEN2, CDKN2C, CENPA, MN1, LAGE3, TXNRD2, JTB, SLC33A2, TNNT2, RTL8A, CDK4, METRN,
TFDP1, RAB34, CDCA8, RNF187, CDC25B, PSRC1, MTHFD1, EVL, TAF9, TROAP, MT1E, FADS2, NF2, ZNF404, MRPL57, LDHA, MIMS2, TPX2, NAT14, UQCR10, RBM3, TP53I3, SPPL2A, ECH1, NCBP2AS2,
SACK1D, CDCA2, SNX5, TIMM8B, LMNB2, NXN, CNDP2, SLC25A10, DNMT1, PTPN18, KIFC1, IMPA2, ARHGEF40, RAD51C, TPGS2, HAGHL, DNAJC9, UCP2, TYMS, ERG28, AKR7A2, CMTM3, BMP4, CBX5, PLK1,
ACOD1, C22orf39, SRMS, TNNI3, PRC1, TRIP6, IGFBP5, RRP36, WWC3, NME3, NCKIPSD, TIPE1, LMNB1, NFIB, FAM111A, KNSTRN, IDH2, FAM20C, BABAM2, SMYD2, P3H4, DMKN, AXL, PGP, AKIP1,
SYNPO, ANAPC11, MTLN, POLA2, GINS2, NT5C, C1orf53, PSMG4, POP7, PLXNB2, PTMA, TUBG1, TCP11L1, UQCC3, LYPD1, CENPF, ANXA8L1, MANEAL, DPM3, HES6, PLAC8, LHPP, CDCA5, TGM2, COQ9,
DIS3L, HMGCL, CCNA2, EMC9, ICMT, TMPO, MCM6, PLEKHG3, FIBP, GPX1, TCF19, MTFP1, PLCB3, ZNF749, ACOT2, COA4, ACAP1, BCAT2, SYTL1, PNMA6A, CMSS1, B9D1, SDR39U1, GTF3A, NPPB,
MRFAP1, PGRMC2, PDLIM2, KIF18B, CALM2, ESYT1, PHF19, FAM120C, NUDT2, AHNAK2, PTGES2, TXNL4A, DBN1, BEX3, AHNAK, REPIN1, OIP5, SLC29A1, PARP2, AK5, GSN, C11orf24, PPP1R13L, PPP1R14B, SLC35B2,
BOLA3, MBLAC1, RBFA, COX8A, HCFC1R1, JUND, MKI67, TMA7, ARPIN-AP3S2, IVNS1ABP, ALOX5, HMGN3, KIF22, CSE1L, TBCD, NIPSNAP2, TMEM223, TRIM28, UQCRFS1, CHAMP1, HYLS1, CXCL14, EIF4E2, ACOT1, LSM7,
USP22, VOPP1, FHL2, CRIP2, YWHAH, THOP1, ANXA10, ITGAE, IGF1R, PTTG1, CHST14, PAQR4, LSM2, CSTB, ACKR3, TXNDC17, VARS2, CHD4, BOP1, LAMTOR2, LSM4, NME4, SYNGR3, CSTF1, GLI2,
DSN1, REXO2, CCDC9B, IMPDH2, CBX2, RCCD1, TRAP1, FHOD1, DLGAP5, GINS4, UBTF, PCIF1, NREP, LRIG1, NEFL, ALDH18A1, FJX1, CKAP2L, MARCKSL1, PYM1, ARVCF, SH3D19, TK1, KIF4A, TRIAP1,
C11orf71, LRRN1, LOXL1, CTXN1, CCDC85C, SMG9, SCO2, HNRNPA2B1, POLD1, MCM5, ALDH3A2, PLCXD1, BEX2, GALE, ZWINT, UNK, FAM50A, VGF, UPF3A, HNRNPA3, MRPL14, SUV39H1, TPI1, SERBP1, PGM1,
FBXO9, RNF34, GEMIN4, NUCKS1, SRR, EDIL3, UNC13D, CCDC3, FZD2, DNPH1, EID1, PDZD2, SEMA3B, PIKFYVE, RHNO1, PET117, CDC6, ARL4C, EXOSC7, MPC1, TIMCC, SKA2, FRMD5, KRT75, MOB3B,
RPP25L, RAB7B, MRPS26, NDC80, CIRBP, TMEM203, ARHGAP10, GPC1, PFN2, ZMYM3, FSCN1, GSTM4, FDXR, MICALL1, E2F1, SEPHS1, HNRNPLL, APRT, JMJD7-PLA2G4B, VPS72, ZNF395, ARF5, TMEM107, USP39, COA1,
SUGP2, GLIPR2, BCAT1, XPC, STUB1, MMP24, PATZ1, SAPCD2, MCAM, NSD2, MPLKIP, ITGA3, HENMT1, FES, LACTB, ALDH3B1, HSD17B8, CCNQ, TSPAN4, CCNB1, SALL2, F2R, NELFE, CKB, UCK2,
MDK, LMBR1, PTPMT1, MAB21L4, FAM156B, CSDC2, AMIGO2, KRT8, SPA17, GPX8, NEURL1B, REXO5, NAXE, SERPINB6, RCOR3, CTDSPL, HINT2, GNAS, SEPTIN11, NAB2, MRPL41, RUVBL1, GMPPB, DHRS11, PRAF2,
CHLSN, CLIC3, SDHAF3, CPNE1, SFXN2, IGSF9, NLRP4, PDLIM7, CKLF, ANO2, MRPS11, NR2F6, E2F2, NARS2, AFG3L2, PIGW, HRCT1, POMZP3, PAFAH1B3, TAF6, RNASEH2C, DCXR, CCND1, NIPSNAP1, NUDT8,
BLOC1S1, A1BG, IFNGR2, MTHFD2L, MPV17, THEM6, PRIM1, POLR3K, HDDC3, SOX12, PCBP4, TMEM160, NMU, GSE1, VPS16, UGP2, TRAPPC1, SPTB, CNFN, CBX3, MYL6, MRPS18B, SLC39A10, LBHD1, CNPY4,
NIT1, TTF2, COMMD4, YDJC, OXLD1, ZNF706, CREB3L4, MPRIP, SLC2A1, TUBB6, RPL22L1, MICOS10, LSM14B, SERTAD4, MUSK, JADE1, POLR2I, P4HTM, PPP1R14C, IRF2BPL, RFC4, MEA1, SYT12, HPS4, CZIB,
MAGEA8, CHCHD1, IFITM2, SMCO4, SLC27A5, COMMD7, RAN, ATP5IF1, LIMK2, LRRC20, ASL, SYDE1, DEPDC1, KNOP1, C17orf58, AJUBA, COQ4, CCM2, MEN1, MTG1, STRA6, KIF23, SEC22C, SNRPG, PLEKHJ1,
GPSM2, PPP1R35, SMAD6, PKMYT1, PABPC1L, SCAND1, STEAP3, PAXX, ARMC6, RANBP1, APEH, SREBF1, GCDH, GTSE1, HMBS, GAMT, MRPL17, VPS28, VEGFB, N4BP1, TRIM7, ADNP, SDC2, MCMBP, NHP2,
ACYP1, QDPR, MOGS, UROS, FIBCD1, NCAPH, SPSB2, PACS2, GSDMD, PBK, IRAK1, SMAD3, MRPS16, MID1IP1, HDDC2, MAPK12, COMMD3, DHRS4, PHLDB1, CKAP4, POC1A, LSM5, TMEM106C, PARD6G, SPECC1L,
RFLNB, UBE2T, C1QL1, CNN3, ANAPC5, NPM3, ZNF789, ANAPC15, SORT1, RTL8C, GNL3, GALK1, JPT2, SLC25A37, VKORC1, ARLN, DPEP3, NEK2, HMGB1, XPO1, SHISA9, POLD2, PXMP4, AP1S1, AP2M1,
GAS6, CYB5A, CFDP1, ARMC1, ASIC1, UBR7, NANOS3, ZBTB25, FTSJ1, COMMD3-BMI1, DGCR6L, OLFML3, PSMG3, RING1, MRPL48, MRPL30, BCL7C, TNNT1, HMGB2, BUB1B, ELAVL1, CBX8, AP4M1, SSR1, TADA3,
CCDC28B, NDUFV1, TTLL12, RBP1, GNB1, WDR54, PNKD, KCNMA1, UBL4A, SLX1B, KANSL1, RAB26, SUPT16H, ADGRB2, FAM168A, ST6GALNAC5, TMEM147, UBAC1, RNASE12, C1QTNF2, PCBD2, SPEG, EME1, GRHPR, STOML1,
MMAB, TTC3, RUSC1, TSEN34, SNUPN, FOXM1, CEP41, NUP62, SDSL, ITGB4, VTI1B, CYCS, NDUFS2, ERBIN, FADD, FUZ, CTNNBIP1, ERCC6L, PHYKPL, MRPL58, PPM1G, IRGQ, KDELR3, HIRIP3, CAPN2,
KCTD15, RIPOR2, DECR2, SHCBP1, STK25, SRSF1, CCDC167, APBB2, POLE, PRKAR1B, MRPL20, HMGB3, HEMK1, ORAI3, RASSF7, KHK, PARK7, COX20, ACOT4, FBXL15, ATAD5, ENOPH1, C19orf81, PEX2, UBE2V2,
RFC2, KLHDC4, TELO2, STIL, HTR1D, UQCRQ, PPA1, TCAIM, ALDH16A1, SPARC, STK32C, UQCR11, ZBTB42, SLC2A4RG, MGAT4B, CDC42EP3, ZDHHC4, ATRAID, CENPH, PIGC, IFT122, CDCA7, FIS1, TMEM134, C8orf82,
SEH1L, PDF, NTPCR, MVK, TMEM14B, FASTKD4, SLC44A1, PEX10, CENPB, LRRC57, NR1D1, RRAS, ADGRE5, SSBP2, AIG1, PGAM5, ZDHHC12, HAX1, CCNF, TBC1D31, GLRX5, RECQL4, TMSB15C, PFKP, CHID1,
DIPK1A, DAG1, COA5, CSTF2T, FST, FAM162A, UBE2S, ELFN2, MGME1, TIMM9, FARSA, PIDD1, METTL21A, KCNN4, SNX17, SLC25A15, PPM1F, EID2B, PTPRA, PPIA, FXYD6-FXYD2, PRNP, ZDHHC2, CDK2AP2, NINJ1,
ZNRF1, MYBBP1A, DEPDC1B, TRPT1, HAPLN3, OGG1, ZNF33A, TRIP13, TSPAN31, PEX39, FANCD2, SMARCB1, WWOX, PACSIN3, GABARAP, CLN6, ANAPC7, HNRNPR, HOOK2, CORT, SPTAN1, STARD8, DNPEP, CAPNS1, KIF11,
HDAC6, LEPROT, DYNLT1, KRT81, NNT, SCRIB, AUNIP, ARHGAP19, ERH, SPC25, TK2, SHOC1, RSAD1, ANXA11, TPCN1, PRDX2, RITA1, POLR2H, PDCD2, GTPBP6, CREB3L1, HEXD, EIF2S2, SSRP1, LGALS1,
TMSB15B, CARHSP1, POGK, LINC02762, SOAT2, OSGEP, DNAJC5, RAB32, NLRX1, SIGMAR1, GPRASP2, GSTK1, UBE2E3, FOXD1, NUDT13, HILPDA, HNRNPA0, THAP11, ALDH7A1, CALM3, C1orf122, TIAM2, NUF2, FKBP1C, ROMO1,
GXYLT2, MRI1, FLOT1, ITGB3BP, MOV10, GSTZ1, PPCS, TMEM158, NUDT6, AGTRAP, WNT11, EHMT2, SIX5, SNRNP25, ADORA1, PTOV1, JMJD4, MCM7, ITGB1BP1, CMC4, MMP23B, CALM1, TMEM109, ZNF678, ZWILCH,
PRR11, NECTIN4, SUPT20H, RNF138, MACROD1, TAF11, LRR1, ZBTB47, NFKBIA, ZNF219, RAD9A, B4GALT2, NUDT18, TCF25, TMEM238, NPPC, PIH1D1, PRKDC, PRAME, TMEM187, E4F1, GPR87, SCARA3, SRBD1, PEMT,
CRADD, HACL2, TCFL5, NDUFAF3, SVBP, KPNA2, MYL9, FRMD6, CDK6, SF3B3, CCDC24, TMEM14A, CENPX, LRTOMT, ADI1, PFKL, GTPBP3, ASF1B, CAMK1, NACC1, CARD10, NFKBIE, PHPT1, ARL6IP5, WDR18,
FANCA, FUOM, COL16A1, EHD2, IMMP1L, NMT2, HDHD5, TEF, IDS, NTHL1, DNAJC19, PARVB, EID2, ATPAF1, CCDC25, MAGOHB, HOMER3, DUSP28, DEK, ACTR1B, DEPP1, CTNNAL1, CDC25C, EIF2AK4, EEF1A2,
DALRD3, CHURC1-FNTB, FOSL2, SEMA6B, LAMTOR1, FOXO6, KRT10, THOC7, HMMR, MED11, INAFM2, RNPEP, SCX, DUS2, NPRL3, NES, GALNT17, MDP1, DYSF, IPO4, ZNF239, DTD1, SMARCA4, ATAD3A, HAUS7,
PRPF19, DHRS4L2, HSD17B4, PLCE1, ABHD17C, AGAP1, KLHL22, DPYSL3, L1CAM, TMEM60, NUDT16L1, BIRC7, DCTPP1, BRCA1, ZNF467, MAGEH1, TTL, TSR3, URI1, DDTL, SERPINE1, TUBB4B, MRPL40, SLC25A39, HNRNPAB,
MPP7, TRIM47, RASGRF1, RIN1, TKFC, C21orf58, PSPH, HSD11B1L, CCDC102A, CEP55, CKS1B, PKIB, STK16, ILK, AMDHD2, RECQL5, REM2, EXOSC2, CHTF18, SLPI, TGM1, ACP6, TLE5, MYBL1, SMIM19,
FOXRED1, DNAJC25-GNG10, SRF, INTS9, FOLR2, ARHGEF1, FAHD2B, SNRPD2, NDUFB10, ARL2, UBE2D4, TLCD1, ENDOD1, PIGBOS1, GRK6, NUDT15, THAP8, EHD4, IAH1, ADCK1, GINS3, PNPO, SCD, FBXO16, TGIF2,
TAX1BP3, PATL1, SAMD1, EED, ECHS1, MECR, LMNA, BCAR1, HNRNPDL, PRAG1, SMUG1, ANXA2, POLD4, RPS6KB2, SNRPA1, SMIM12, ADGRD1, NSMCE3, CROT, FITM2, RAP2B, LAMA5, BBS2, RFX2, MRAS,
ARFRP1, BOK, FOCAD, BMP5, LSM3, PIGX, TRIM65, MCRIP1, TCEAL6, TP73, SSC4D, TRIOBP, CORO2A, ACSF3, PPP1CA, NUP35, S100PBP, RNF135, RNASEH1, BAIAP3, ZC3H15, AK1, LARGE2, ACCS, ARHGAP11A,
PLPP4, FAAP100, MPST, EZHIP, OSGEPL1, HOXA11, PODNL1, ATOX1, AKAP1, YAE1, STXBP6, C5orf46, BUB1, THTPA, WNT6, SRI, SNRPC, FKBP1A, B4GAT1, LPCAT3, RIN2, TNS3, TMEM98, GPAA1, COTL1,
TMEM126B, TSEN54, C4orf46, ZNF655, NISCH, HNRNPC, TP53I11, SAFB, SH3BGRL, GMDS, PDHA1, GUSB, ETHE1, FAM89B, RAB43, STAMBPL1, PYCR1, DHRS13, ATP5MC1, EHBP1L1, GRK5, PKM, NSMCE4A, NOP56, ATIC,
SS18, DOCK2, ENO3, PTPN21, ZFPL1, JDP2, PFN1, ANAPC16, COPG1, IFI27L1, WDR46, SLC25A1, ARL3, UBXN2B, UQCRC1, PKP2, HRAS, SYTL3, COMTD1, TRDMT1, EBPL, YBX2, ASXL1, PAQR8, TP53,
ELFN1, CISD2, HR, PPIL1, YLPM1, RACGAP1, APOBEC3C, ICAM3, IQSEC2, ENTR1, REEP2, RNF5, PFDN1, ZNF85, CBX1, ENDOV, ACTL6A, PLEKHG4, SDHAF4, NUAK1, FANCG, DDX60L, EIF2B5, SELENOH, FBXO5,
DAAM2, AKR1A1, UNC119B, FAXC, DUS1L, WRAP73, USP13, MVB12A, HNRNPK, PPP1CC, PMM1, TIMMDC1, CLEC11A, MRPL33, DTX3L, ABHD11, CUEDC1, CRABP2, CHRAC1, MISP, CHMP4B, BRD7, ADCK5, MRPL12, NSUN5,
EIF4EBP2, GAREM2, ACTR5, TIMM17B, SKA1, CDK5RAP3, DDAH2, ARF3, CNBD2, NUBP2, HOXA7, NT5DC2, ST3GAL5, ELP3, PYCR3, FSTL3, PPIE, NIN, NIBAN2, SCLT1, MAF, INTS5, BCL2L12, TRERF1, PAPSS1,
GDAP1, TTI1, PSMB9, RRAGA, RPS27L, TEAD2, KIF17, HMGN1, FAM171A1, NABP2, RUMY4, TSLIG3C, RFT1, XRCC1, TLCD4, CCDC34, SPACA9, PTPRU, POLR2D, NEDD4, DMAC2L, RMI2, C12orf76, TAGLN, PDCD5,
WDR76, ILKAP, PARVG, ZNF514, XRCC6, SFR1, SGF29, RAB11FIP1, CDC7, GNPAT, CENPV, WDFY1, AMOTL1, DBF4, POLR1A, TSPO, ACO1, F12, TSEN15, PDGFC, FARSB, TMEM271, ZNF22, BLM, NEK9,
ASB1, NEDD8, DHPS, COA3, ASAH1, NAIF1, KDM1A, MGAT5B, ZSCAN29, ARID1B, NCOR1, MGMT, RBL1, INPP4B, PLCD3, OBSL1, TMEM179B, CCDC62, PVALB, USP1, ASMTL, TOR3A, PAPSS2, NSMCE1, NDUFS3,
GPN2, DIAPH3, SHISA5, SH3BP4, MIF4GD, RAPGEF2, ZRANB1, NUP85, CENPVL3, CNPY3, AIMP2, ACBD6, SPC24, SPATA33, NFKB1, MFAP2, RBM15B, XRCC3, GSPT2, RNF213, SLC2A10, LONP2, SH3RF3, TRAPPC9, GPNMB,
ST20-MTHFS, PPP3CA, TAF10, THUMPD2, TRIM6-TRIM34, SNAPC1, FAM168B, C20orf96, ETAA1, S100A4, MAD2L1, TGFB2, PKP3, MAGEA4, ENO1, MCM4, YIF1A, C1RL, ZDHHC24, IL11RA, CCDC137, GINS1, LAS1L, ENOSF1, CEP72,
AP2S1, HOXA4, EEFSEC, DLK2, FOXRED2, CCDC134, SVIP, NPM1, ATP5F1A, ELOVL6, FIGN, MFF, RTKN2, EPB41L4B, KRT14, DHCR7, PRR36, ENDOG, DCAF11, EFEMP2, RTL10, CYP26B1, RHBDF2, TBC1D9B, CAVIN2,
DGAT1, DNAJC30, NUDCD2, TCEAL2, VGLL2, ACBD7, ANTXR1, PTRH1, DENND10, NANOS1, CHMP2A, ZNF582, EEF2KMT, FAM120A, GSG1, FGGY, OAS3, SLC38A10, PIGV, QSER1, SET, MATN2, DYNC1I2, ZNF48, ECI1,
SDK1, TCF7L2, TRABD, ZNF599, CAMK4, RNF115, IFT22, AP2A1, ZNF627, DEAF1, RNASEH2A, DHDH, EPHB2, FAABTP, SCRN2, TMEM138, EXOSC6, RAD51, SCLY, SRP9, GUF1, CCDC8, ALOX5AP, DDX54, HNRNPH3,
DCBLD2, HYAL2, C6orf120, CUL4B, ZYX, ZNF747, MRPS25, TNFRSF6B, NEIL3, EI24, ZNF32, PPP2R5A, PHF21A, SLC50A1, TMEM14C, PRMT6, DGUOK, NDUFS6, HEXIM2, PRKD2, FBXO25, MRPL34, HOXC9, DCPS, SLBP,
STRADA, CCDC74B, ETF1, MAPK9, KHDRBS1, HOXC6, TGFBI, ZNF469, RBL2, MRPL11, MARVELD1, IMPDH1, TUB, HSDL2, MRPS17, PEBP1, NIPSNAP3A, CYREN, TEX30, TMEM218, ZNF487, LSMEM2, UCN, DENR, C9orf40,
STOML2, PLEKHG4B, ACBD4, SLC16A2, KLHL17, EMB, TUBGCP3, SCCPDH, CHCHD6, CYP2R1, TLCD2, RMND5B, PACS1, ABHD10, SDC3, PRSS16, PKNOX1, NLGN2, SP3, PNMA1, ZNF544, IARS2, PRICKLE2, GPC4, MKKS,
MVB12B, DHODH, MEX3D, QTGAL, SENP3, MAP3K20, EZH2, MVP, TNRC18, CENPN, ERGIC1, KIFC2, SSU72, COQ5, MAMDC4, MCCC2, COPS6, ANKRD54, ADGRL1, TMEM250, DPEP2, NCAPH2, PPP4R3B, DBNL, ACAA2,
PRIMPOL, ANKRD13B, PBX3, TRMT1L, GAS2L1, EXOSC5, ANKHD1, SAYSD1, PLXNB1, IQGAP3, AAAS, LDLRAD4, PCYT2, MYBL2, RBBP4, KMT5B, ZNF358, ZNF354C, UBE3C, CTPS1, AIFM1, RBFOX3, IRS1, CCNI

Gene list: AB-18-YN11_0.1uM
Dose=0.1uM, Carfilzomib, Proteasome inhibitor targeting PSMB1, PSMB2, PSMB5, PSMB8, PSMB9, PSMB10 (Novartis, 11556711)
Link: https://pubchem.ncbi.nlm.nih.gov/compound/11556711
